TYK2
Homo sapiens, Harmonizome dataset LINCS L1000 CMAP CRISPR Knockout Consensus Signatures

tyrosine kinase 2. This gene encodes a member of the tyrosine kinase and, more specifically, the Janus kinases (JAKs) protein families. This protein associates with the cytoplasmic domain of type I and type II cytokine receptors and promulgate cytokine signals by phosphorylating receptor subunits. It is also component of both the type I and type III interferon signaling pathways. As such, it may play a role in anti-viral immunity. A mutation in this gene has been associated with hyperimmunoglobulin E syndrome (HIES) - a primary immunodeficiency characterized by elevated serum immunoglobulin E. [provided by RefSeq, Jul 2008] (NCBI Entrez Gene Database, 7297)

Link: https://ncbi.nlm.nih.gov/gene/7297
Set type: gene perturbation
Association: gene-gene associations by differential expression of gene A following perturbation of gene B
Measurement: gene expression by L1000 assay

Increased expression (250):
CSTA, IFI27, CRYBG1, KRT13, KCTD12, MME, PRKCA, S100A10, DHRS7, CAMK2N1, TNFSF10, ALDH7A1, NKX3-1, NEDD9, KRT5, C7, FLRT3, KRT19, GBP2, DEFB1, CETN2, ANXA2, PDGFC, ALCAM, PERP,
CXADR, MXI1, LGALS3, AMIGO2, GALNT6, TACSTD2, CYP1A1, TPM2, SLPI, SLC6A14, ID1, HGF, S100A2, DSTN, PGAM1, ANXA2P2, RNF11, SPRR3, ARPC5, AQP3, EMX2, NEK7, SMAD6, MSLN, PRPF4,
ADD3, GUSBP3, KRT15, XPO7, TIMP1, PDZK1, KRT18, TMEM100, ADAM28, CFI, CLIC3, CHST15, LY6D, RIPK4, CLNS1A, ID3, MAL, CD52, ACTA2, SLC25A37, KYNU, AHNAK, PLCB1, COPS7A, MEIS1,
PAK1, ZNF185, PPP1R3C, RARRES1, NELL1, E2F2, IVNS1ABP, CHEK1, EIF3I, PRNP, DKK1, DACH1, DKK3, LTA4H, UBE2E3, KRT17, DIAPH1, NRGN, SCGB1A1, SERPINB6, ARID4A, ADGRG6, IGFBP2, ALOX5, PAPSS2,
SOX11, LYPD1, RHOC, NCF2, FBP1, PDLIM1, RAB11FIP1, ACP3, ATXN1, JPT1, DDIT4, TM4SF1, NUSAP1, GMDS, BRINP3, PTPRO, PODXL, PAGE4, DSP, IFI16, SRP72, RIPOR2, HINT1, SLC1A1, DNAJC12,
YBX1, GNAS, MECOM, ATP9A, CTNNA1, NELL2, TMEM230, ODAM, SERPINB1, VDAC1, DMAC2L, KRT6A, KRT14, MNAT1, TYMS, MYOF, AIM2, SH3YL1, TSPAN8, GTF2H2B, SCNN1A, CRK, ATP1A1, MUC16, EXT1,
GRB7, SERPINB3, NQO2, AAMDC, CCDC85B, IFIT1, ERLIN1, PITX1, CDC42EP3, CD99, SCGB2A2, ASAP1, PRSS21, RPL14, PI3, ADIPOR1, C1RL, BCAS3, MGMT, DPYD, CLIC5, SCGB2A1, SERPINB5, ANKS1B, CLCA2,
PCLAF, PCNA, DCTN3, ALB, SET, RANBP9, CNIH4, S100A7, IL13RA1, IL1RAP, SFN, AMACR, ATP2B4, TFPI, STON1, CDC123, TBC1D9, DCUN1D4, UBE2B, IFI44, SYBU, CX3CR1, MS4A3, SVIL, SORD,
LGALS13, CA9, SLC44A4, ELF3, ENO1, CDH6, SERPINB4, RGS10, CPPED1, KLK3, YBX3, PIEZO1, ARHGEF3, MSMO1, RPP40, PNOC, IL10RB, CEMIP, TCAF1, PPID, MMP7, PPA1, CYB5R2, OXTR, EYA2,
RBBP4, BCL6, GSTM3, SLC1A5, SLC38A4, SSR4, MRTFB, MBOAT7, RBBP7, IFNGR1, CTSB, SERINC5, ASB9, HEATR1, TSPAN13, TWSG1, SNRPB, SMAGP, DDOST, AHR, SELL, SLC12A2, GIMAP4, KCNK2, TOMM34

Decreased expression (250):
PDGFRL, NID2, DDIT3, ASPN, GNA11, CD320, PUF60, SFRP1, RGS16, LTF, CHST2, ANKRD10, GPRC5B, SLC46A3, CRABP1, MAN1C1, CADM1, RTN2, OXA1L, QPCT, CCL8, SLC7A8, CXCL14, CLIP2, CDC20,
STK10, TNFAIP6, CCP110, TPCN1, RPS4Y1, EPHX1, C1QA, CCL4, ATP2A3, HTATIP2, DLD, HMGCS1, MGLL, C1QB, MICU2, MBL2, GAS7, SHOX2, CILP, OLFML2B, TSPAN4, SLC7A1, SFRP4, RFC5, TPD52,
CXCL12, TMEM176A, UGDH, RNF167, TMEM176B, PILRB, ASNS, LRPPRC, SLC29A1, DACT1, SGCE, G0S2, MAP7, GJA1, ABCA2, DEPTOR, DNMT3B, DHDDS, MMP14, IL6, ELOVL5, UPP1, CD209, SF3A2, SLC7A5,
SLC25A13, SYNE1, RNASE1, SPARCL1, ZIC1, TIMM13, POSTN, AEBP1, POLR1D, XYLT1, CACNA1A, TXNDC9, CTSZ, GOLGA8H, ANK2, MFAP5, ZMYM2, MT1M, PLAAT3, COL5A2, RAPSN, TUBA4A, SPRY2, ABCC10, MCM2,
PPIF, PROM1, RELB, CD163, SCAMP4, UBL3, GOLIM4, SLC38A1, MCF2L, ATP6V0A1, TFF3, ING3, RBPMS, CCL2, MCM7, EREG, CD83, EXPH5, TUBB2A, CD38, TG, ZFAND1, GBA1LP, PDE4D, H2AX,
ATP6V0E2, ASPH, BRD4, DDAH1, CLCN7, PRPF3, MFHAS1, PLS3, LOC283683, DOCK9, NBL1, TSPO, ANKRD27, NRIP1, PCDH17, ZG16, DNAAF1, SAFB2, DDR2, FABP4, WASL, NEFM, DYNLL1, AKR1B1, ITPKB,
AMPD3, BNC2, NIT1, MTCL1, SC5D, TECR, S100B, SEC62, TSPYL5, PLOD2, AKAP12, TTC39A, SNRNP70, TPST2, BOP1, DBF4, ABCA1, LAPTM5, CA4, C2, ARHGAP33, APBA2, GAL, TUBB2B, BEX1,
NAMPT, GPM6B, FBN2, IFRD1, NEAT1, DCLK1, KLF9, PLA2G7, TERF1, CHST12, UPF3A, CTSL, CCL13, FADS3, MMP11, RRAGD, MARCHF3, SDC2, H1-0, VCAM1, CASP3, ATP8A1, GSE1, CHGB, MAPK8IP3,
LYPLA1, FBLN1, ABHD17A, PTGER4, LXN, POLRMT, AKAP9, ACO2, COL11A1, GUCA2A, NAV2, COL5A3, BMP2, ADCY9, TNMD, MCOLN1, BAHCC1, SCGN, LRFN4, PTPRN2, APLP1, PRUNE2, TRRAP, JARID2, CEL,
FOLR2, IDO1, RNF19B, RNF6, DNMT1, MICAL1, PLXNC1, WTAP, GLDC, CNN3, FCGBP, AK1, FOXN3, USP47, PIR, GPX4, NRCAM, GALNT1, GUSB, TSPAN9, GCNT3, TARS1, SLC4A4, LMO3, NAV3
